# CPC006 SW948 6H-l-690,488-10.0

Organism: Homo sapiens
Source: Enrichr library LINCS L1000 Chem Pert
Set type: genes differentially expressed after treatment with a drug or compound
Resource: https://clue.io/

Up-regulated or higher (98):
AASS, ADAM23, ADH5, ANGPT2, AOAH, APLNR, APOC4, APOF, APOOL, ARHGAP19, ARHGAP22, ARIH1, ASGR2, ASMTL, ASRGL1, ATN1, ATP6V0A1, BEST2, BIRC2, BRCA2, C5, CCDC144A, CCND2, CDC45, CDKN2D,
CEP72, CLCNKB, COCH, CSK, DEFB1, DPF2, DUT, EPHB2, EPS8, ETAA1, FBXO7, FGFR4, FTSJ1, GTF2H3, GYG2, HACL2, HMGA2, ICAM2, IL12A, IL6ST, INO80B, ITGB3, KAT7, KCNK5, KDM4A,
KHDRBS3, LAMB1, LIMK2, LOX, LSM14A, MAP2K2, MAU2, MEIS3P1, MELK, MOCS2, MTMR7, MVB12B, MYCBP, NBR1, NCR3, NEU2, NKAPD1, NPBWR2, NPR2, NR2F6, NRXN2, OR7E47P, OSBPL7, PEBP1, PLS1,
PMP22, PMPCA, PNLIPRP2, PPFIBP2, PRNP, PRPF18, PRY, PTMA, RARB, SEC23A, SHC1, SIGLEC8, SPICE1, SRCAP, ST3GAL6, TANC2, TAPBPL, TBXA2R, TCF20, TLCD3A, TLK1, TM4SF1, UCP3

Down-regulated or lower (44):
- ACYP2 (acylphosphatase 2)
- APBA2 (amyloid beta precursor protein binding family A member 2)
- AQP1 (aquaporin 1 (Colton blood group))
- ARID5B (AT-rich interaction domain 5B)
- ASAP3 (ArfGAP with SH3 domain, ankyrin repeat and PH domain 3)
- ASPH (aspartate beta-hydroxylase)
- ATP6V0A2 (ATPase H+ transporting V0 subunit a2)
- BAHCC1 (BAH domain and coiled-coil containing 1)
- BEND5 (BEN domain containing 5)
- BMP1 (bone morphogenetic protein 1)
- BTF3 (basic transcription factor 3)
- CACNB1 (calcium voltage-gated channel auxiliary subunit beta 1)
- CCDC33 (coiled-coil domain containing 33)
- CCDC40 (coiled-coil domain 40 molecular ruler complex subunit)
- CCNC (cyclin C)
- CD59 (CD59 molecule (CD59 blood group))
- CD7 (CD7 molecule)
- CDKL5 (cyclin dependent kinase like 5)
- CEACAM5 (CEA cell adhesion molecule 5)
- CEP57 (centrosomal protein 57)
- CLEC7A (C-type lectin domain containing 7A)
- CNTNAP1 (contactin associated protein 1)
- CR2 (complement C3d receptor 2)
- CRB1 (crumbs cell polarity complex component 1)
- DAXX (death domain associated protein)
- DPP6 (dipeptidyl peptidase like 6)
- DYNC2LI1 (dynein cytoplasmic 2 light intermediate chain 1)
- EDA2R (ectodysplasin A2 receptor)
- EIF5A (eukaryotic translation initiation factor 5A)
- GINS1 (GINS complex subunit 1)
- GRAMD1C (GRAM domain containing 1C)
- H2BC8 (H2B clustered histone 8)
- HFE (homeostatic iron regulator)
- HGF (hepatocyte growth factor)
- NALF2 (NALCN channel auxiliary factor 2)
- NOP14-AS1 (NOP14 antisense RNA 1)
- PRKACA (protein kinase cAMP-activated catalytic subunit alpha)
- SMNDC1 (survival motor neuron domain containing 1)
- STAT5B (signal transducer and activator of transcription 5B)
- TBC1D16 (TBC1 domain family member 16)
- TLR4 (toll like receptor 4)
- TNIP1 (TNFAIP3 interacting protein 1)
- XBP1 (X-box binding protein 1)
- ZMYM2 (zinc finger MYM-type containing 2)
